Silenced gene: NDUFAB1
Species: Homo sapiens
Database: CM4AI KOLF21J CRISPRi Gene Perturbation Atlas, Harmonizome

Up-regulated genes (220):
ABCG2, ACOT6, ACP7, ADAM32, ADGRD2, ALKAL1, ALOX12B, AMER2, ANGPTL7, ANXA8, APOBEC3A, APOH, AQP4, AQP6, ARFIP1, ARPP19, ASPG, ASS1, ATP5MGL, ATP6V0A1, BAAT, BAHCC1, BANF2, BEST1, BLOC1S6,
C1R, C2CD4D, C2orf80, C5orf52, C9orf152, CALHM2, CAPN15, CBLIF, CCDC170, CD53, CDCP2, CDH18, CFAP74, CHRFAM7A, CHRNB3, CMKLR1, COA8, CRYBB2, CRYGN, CSDC2, CSPG4, CTAGE9, CTBP2, CX3CL1, CXCL1,
CXCL16, CYP26A1, DEPTOR, DNAI7, DNAJC22, DNTTIP2, DYDC1, EDDM3B, EIF3CL, ELMO3, EPO, ERN2, ETV3L, FAM163A, FAM209A, FAM9B, FGF23, FMO1, FNDC9, FOXA1, FUT5, GABBR1, GABRA1, GARIN5B, GDNF,
GGTA1, GOLGA6L7, GOLGA7B, GPD1, GPR162, GPR34, GRHL2, H1-1, H2BK1, H3C7, H4C14, HCRTR1, HES2, HNF1B, HPR, IGSF22, IRGM, JHY, KBTBD3, KCMF1, KCNH1, KCNS1, KCTD4, LAPTM5, LECT2,
LSP1, MAMSTR, MAP7D3, MAPK8IP2, MARCHF10, MEIS1, MGAM2, MINAR2, MLANA, MLLT11, MLN, MMP19, MMP28, MPPED1, MRC2, MROH5, MSR1, MUSTN1, MYBPC1, MZB1, NDUFA6, NIBAN3, NKD2, NLRP14, NOLC1,
NPIPA6, NPIPA9, OAS3, OR13A1, OR2A25, OR2A5, OR52E4, OR6A2, OVCH1, PCDHGA6, PCP4L1, PDGFRB, PDP1, PFN4, PIWIL3, PLA2G15, PLAAT4, PLCD4, PLEK2, PLK5, PLPP7, PNLDC1, PPP1R14A, PPP3CC, PPY,
PUS7, PYGO1, RAD54L2, RAPSN, RASA4, RCOR1, RGPD4, RIPPLY2, RNF112, RPGR, RPL3L, SCART1, SEL1L2, SEMG1, SERPINB7, SFRP4, SGSH, SHH, SLC25A45, SLC38A8, SLC45A2, SLC6A13, SLITRK3, SMIM17, SMIM41,
SP140L, SPAAR, SPACDR, SPATA22, SPDYE17, SPDYE2, SPNS2, SPRED1, SPRY4, STBD1, STYXL2, SV2C, TAS1R1, TAS2R19, TCP11X1, TENT5D, TEX52, TMED6, TMEM132E, TMEM150B, TMEM276-ZFTRAF1, TNFRSF14, TNFRSF19, TNMD, TPTE2,
TRIM73, TSGA10IP, TTC17, TTLL8, TTLL9, TXLNB, UCK1, UFSP1, UPB1, WNT4, XAF1, XIRP2, YPEL4, ZBTB47, ZFC3H1, ZMYND15, ZNF324B, ZNF529, ZNF644, ZNF839
